Gene list: Melphalan-12 mg/kg in CMC-Rat-Spleen-1d
Species: Rattus norvegicus
Database: Enrichr library DrugMatrix
Set type: genes differentially expressed in rat or human cells and tissues after a compound
Resource: https://ntp.niehs.nih.gov/drugmatrix/

Up-regulated or higher (315):
Zcchc7, Ccni, Arf4, Hprt1, Hp1bp3, Cd37, Rpsa, Cd8a, Popdc2, Srsf11, Ldhal1, LOC100910973, Pdia3, Ddx6, Tmed2, Tagln2, Acta2, Rheb, Cpeb4, Selenow, Cmpk1, Sec11a, Ctbp1, Ptcd3, Mapre1,
Itgb2, Atic, Rsad2, Nedd4l, Fen1, Adss2, Ca2, Tpm4, Hmgn1, Rps7-ps20, Uqcrh, Cltc, Mki67, Clta, Gsta2, Slc38a2, Mrpl53, Myh9, Nedd4, Mpp1, Mgat3, Slpi, Lamp2, Nudt4, Ninj1,
Ucp2, Tfrc, Emb, Trim5, Dek, Nfe2, LOC498277, Stmp1, LOC120102456, C17h6orf62-ps1, Rab5if, Alox15, Sypl1, Rpl12, Csrp1, Cept1, Ptprc, Usp14, Gclm, Glod5, Swi5, Atp1b3, Hmga2, Ets1, Ndfip1,
Ybx1, Fbxl5, Npy, Gspt1, Cblb, Hmgb1, Rab11b, Fads1, Btf3, Comt, Sdcbp, Xpo7, Pum2, LOC120101643, Hspa5, Btbd1, Nxt1, Cp, Bst1, Snrpel1, Memo1, Akt2, Cdr2, Chchd3, Ltbp4,
Arpc1b, Dars1, Gypc, Hipk1, Prdx2, Gabarap, Rpl10a, Tram1, Zfp638, Ybx3, Hnrnpk, Hspe1, Nrep, Arf5, Ssr2, Prdx1, Anp32e, Ypel4, Timm23, Rpl29, Irf9, Selenop, Npm1, Hnrnpa1, Morc3,
Cd36, Fam111a, Ctss, Tubb5, Pkib, Cdkn2c, Cdc50a, Rbm3, Dstn, Anxa1, Rpl39, Snx3, Dnaja2, Dazap1, RT1-Da, Lbr, Pnrc1, Fhl1, Cd74, Inpp5f, Ctsc, Ewsr1, Serpinb9, Ttc1, Rhoa,
Pon2, Uba2, Sh3bgrl3, Ranbp9, Il2rg, Tsc22d1, Uhrf2, Srrm2, Ogt, Ppp2r1b, Vcam1, Bnip3l, Sh2b1, LOC641523, Cdc42, Ywhah, Hemgn, Dock8, Ankrd13c, Lyz2, Col4a1, Fcmr, Hmbs, Cd63, Trir,
Akt1, Ppm1a, Nnt, Rb1, Rab6a, Fam117a, Pcbp1, Inpp5d, Clec4a3, Tacc3, Cd48, Rere, Thada, Mgp, Rbm39, Mier1, Ifit1, Hsbp1, Rrm1, Picalm, Txn1, Dohh, Bcas2, Tcf7, Slc4a1,
Bcap31, Coro7, Tspan3, Eef1g, Cs, Slc40a1, Foxa3, Canx, Dennd5a, Cd53, Itgb1, Ube2b, Rnf10, Hck, Top1, P4hb, Usp7, Pgk1, Sltm, Dusp7, Pgap6, Crlf3, Gdi2, Aldh3a2, Chtopl1,
Rpia, Pnp, Rps8, Lgals3bp, Inpp5b, Snw1, Slc25a3, Hnrnpf, Irf1, Cxcl10, Peli1, Vps51, Smndc1, Glul, Minpp1, Hmgb2, Rack1, Mkrn1, Cox5a, Rps19, Psmd4, Tacr1, C1qbp, Pabir1, Son,
Sdhd, Scn4a, Ttyh3, Ppp1cb, Esd, Snrpb, Rad23b, Mrps5, Ptpn11, Mrfap1, Ctsz, Tcp11l2, Snx5, Alas2, Tmcc2, Arl8b, Selenof, Gbp2, H2az2, Ran, Pnrc2, H2ax, Rps5, Eef1e1, Ccdc47,
Tagln, Idh3g, Ppp1cc, Sash3, Pecr, Kdelr2, Cfl1, Atp5f1c, Nup153, Ivns1abp, Srsf5, Churc1, Rnf130, Smim14, Atp5mc2, Lcp1, Dnajc9, Atp5pb, Psmb4, Uqcrc2, Srgn, Trappc2, Fth1, Rpl35a, Psma1,
Cbfb, Fech, Rps11, Ahcy, Dsp, Bpgm, Copa, Calm2, Vdac3, Cycs, Irf7, Cdc25b, Rpl10, C1qb, Wbp2

Down-regulated or lower (285):
Tyrobp, Msrb1, Dync1li2, Fbxo7, Cavin3, Hspa8, Itpa, Ehd2, Ppie, Sdhb, Lat, Fcgrt, Cox19, Sae1, Actl6a, Cbll1, Gpr21, Usp3, Rpl32, Nsun2, Ap2m1, Dpp7, Eif4a1, Mrpl16, Cuta,
Bcr, Guk1, Uqcc2, Ptpn6, Ccdc22, Gpsm3, Tcof1, Prkd2, Rarres2, Acly, Pcolce, Tns1, Cyb561a3, Tle5, Rpl21, Puf60, Cox7a2l, Lig1, Tnpo3, Ppp3ca, Cpa1, Ostf1, Ndufb8, Sparc, Gata1,
Timm13, Vim, Erp29, Use1, LOC685020, Dus1l, Hbs1l, Rpl6, Ypel3, Anp32a, S100a4, Aif1, Zdhhc16, Flna, Anapc15, Cisd3, Gga3, Chd3, Kmt2b, Ptprj, Tmem51, Bacc1, Larp7, Cc2d1b, Btg2,
Kcnn4, Git2, Zfp219, Txnip, Amigo3, Cib1, Manbal, Khk, Sycn, Fgf9, Tsc22d4, Ndufs7, Cope, Tnip1, Atp1b1, Nkg7, Nap1l4, Psme1, Cabin1, Lrpap1, Pla2g1b, Mvd, Mbd3, Banf1, Atp6v1c1,
Pom121, Prph, Pik3cd, Capg, Rexo2, Ibsp, Pitpnb, Sf3b2, Eif3g, Ak2, Mcpt1, Tmem134, Pitpnm1, Rps6, Ubl4a, Rela, Eva1b, Cenpt, Clpp, Kat2b, Ncoa1, RGD1561181, C1qa, Dnpep, Atp5mc3,
Polr1h, Arap1, Stk10, Mvk, Ndufaf8, Copz1, Rpl23, Septin1, Kel, Urod, Septin4, Icam2, Ubqln4, Gadd45gip1, Akr1a1, Tcp1, Tst, Cln6, ELA2, Lsp1, Rbm17, Rabl6, Map2k5, Tmem50a, Arhgap45,
Naxe, Zc3h10, Lamtor1, Shank3, Atp6v0b, Cnot9, Rps15, Rps17, Ncln, Eif3h, Sumo3, Tmpo, Pts, Rassf5, Ndufa5, Psmd13, Ythdf1, Alad, ARD1, Atg101, Ctdsp1, Tmem256, Srd5a3, Gmfg, Csde1,
Ddx24, Jak3, Fbxw5, Cd3d, Adam15, Maml3, Gstt3, Ppp1ca, Yrdc, Ptp4a3, Mfge8, Pmvk, Dusp11, Psme4, LOC682217, Tbc1d2b, Traf3ip3, Fip1l1, Gstp1, Psmb10, Nedd8, Sert1, Mrps24, Triobp, Rps10,
Cggbp1, Odc1, Psmc2, Thap3, Zbtb7a, Ddi2, LOC366772, Tmem176a, Eef1b2, Dnase1l3, Clic2, Bloc1s2, Gda, Sdf2l1, Syk, Dennd4b, Polr2i, Arhgap21, Tarbp2, S100a16, Npc2, Eln, Lime1, Wipf1, Psmb3,
Nsa2, Tubb4b, Sertad1, Tmem223, Cela1, Smad5, Mtarc2, Utp3, Arl4a, Cenatac, Clps, Limd2, Arhgef18, Sars1, Tob2, Psmc4, Clk4, Tor1aip1, Lamp1, Myo9b, Nudt16l1, Cops4, Nlgn2, Gnb1, Msl2,
Sar1b, Psmb7, Ppp1r18, Dhrs1, Mrpl28, Cybc1, Atp13a1, Cops9, Baz1b, Med25, Eif2s1, Rcor1, Fam98a, Rhog, Zeb1, Fcna, Rps3a, Cnp, Stat3, Stat2, Cotl1, Cdipt, Add3, Rnaset2, Eif5,
Pfdn1, Isyna1, Dnajc15, Lrp1, C1qc, Gpx3, Cbx6, Cd5, Ramp2, Psmd3
